Gene set: BRD-K15592317_CP466722_BT20_3_h_3.33_um
Species: Homo sapiens
Database: Harmonizome dataset LINCS L1000 CMAP Signatures of Differentially Expressed Genes for Small Molecules
Set type: small molecule perturbation
Association: gene-small molecule associations by differential expression of gene following small molecule perturbation
Measurement: gene expression by L1000 assay

Increased expression (19):
MX2, NELL2, PRR5, PHLDA1, CCL5, MUC5B, SDC2, VNN1, SERPINF1, FCGBP, RPS4Y1, TFF3, NOTCH1, DDX3Y, CBLB, CD8A, RCBTB2, PBX3, CLEC2B

Decreased expression (22):
1060P11.3, ANXA3, CA2, CKB, CTSH, EIF2S3, ELANE, FOLR1, KANK1, MPO, MRPS16, MS4A3, NT5E, PRKD3, PTGDS, QPCT, S100A2, S100A7, S100A8, SUB1, TNFAIP8, XIST
